HTR1E
Homo sapiens, Harmonizome dataset LINCS L1000 CMAP CRISPR Knockout Consensus Signatures

5-hydroxytryptamine (serotonin) receptor 1E, G protein-coupled.  (NCBI Entrez Gene Database, 3354)

Link: https://ncbi.nlm.nih.gov/gene/3354
Set type: gene perturbation
Association: gene-gene associations by differential expression of gene A following perturbation of gene B
Measurement: gene expression by L1000 assay

Increased expression (248):
S100A8, HSPB1, LCN2, MMP7, S100A9, XPO7, MAL, LTF, CSGALNACT1, IGFBP2, PRKCA, MT1X, TACSTD2, SLC4A1, CRYBG1, CXCL12, ADD3, CSTA, CXCL5, KRT15, FXYD5, XIC, RBM34, SPRR3, RHCG,
KCNJ16, NT5E, MGP, RCAN1, KRT13, NRN1, KYNU, GNAS, ZFP36L2, MT1G, MAGEA3, CA12, PI3, AKAP12, MT1HL1, KLK10, PRAME, COCH, IL2RG, PDZK1IP1, SERPINA1, IGFBP5, TARBP1, MT1H, MT2A,
TCN1, SH3YL1, GABRP, CALB1, KRT6A, SPARC, NME4, NR2F2, GNPTAB, RNASET2, TM9SF3, BAMBI, DDR2, TRIM29, ARHGAP6, GPRC5A, LAMC2, DPEP1, SLPI, SCN3A, KRT14, CDH1, DLST, SELL, RAB13,
RAB29, SMAGP, DNAJC7, MT1F, SPR, PIEZO1, BAX, MYO5A, CLEC11A, PITPNC1, ADGRE5, FXYD2, CYP1B1, ALDH8A1, CLDN10, S100A12, TARP, TCF7, CFI, BGN, CDKN1A, PLCB1, IPO13, AOC1, DHTKD1,
TGM2, H1-10, ERAP2, NMRK1, S100A11, FCN1, HOXC10, CD200, S100A7, LEF1, OLFM4, EIF2S3, AHSP, MKNK2, RETREG3, AKT3, BCR, MME, UMOD, ANXA1, ALAS2, FAM171A1, SORBS2, AFF1, UQCRH,
CYBA, OGA, LZTS3, ACP3, S100P, IDH2, ALCAM, SNHG32, EIF5A, SERINC5, F12, GLDC, LPAR6, INAVA, STEAP1, DEFB1, SQOR, NEBL, PNMA8A, SPRR1B, PEBP1, CEMIP, SALL1, ATP5MC2, IL27RA,
WASHC4, RARRES1, MUC1, IL6ST, GREB1, DGKA, ELF3, CLMN, BCL2A1, H1-0, ZMAT3, ACAA1, DNTT, SLC12A1, ECHDC2, PLBD1, SLC1A1, EIF4B, STOM, GPM6B, KRT6B, FHL1, SAT1, TPD52L1, NUDT4,
RNF11, TXNL4B, EMX2, FLI1, CCL5, HMGA1, PDLIM2, STK32B, MAN1C1, FXR1, TAPBP, SFRP1, STON1, LY75, RAD23B, HYAL1, SNCA, BPGM, SLC5A6, OGDHL, GYPC, LETMD1, RPL14, FOXG1, PCP4,
DIRAS3, ADAMTS1, SOCS2, OSBPL9, HIRA, QPCT, GANAB, QPRT, MICALL1, COG7, HSPA1A, YPEL5, HBD, MLF1, TMED9, RMND1, ZBED2, CLTB, KLK3, SLC6A14, KLHL24, SCEL, KDM5A, ZNF185, VCAN,
CAPNS1, HNRNPA0, FKBP10, CDH2, CHPT1, POLR2I, TOMM20, ASAP2, NAP1L1, FGFBP1, FAM111A, ZYX, CTSB, BLNK, BCL2L1, BIRC3, MAZ, ALDH3B1, CETN2, SCNN1A, HS2ST1, LRP4, BTF3P11

Decreased expression (249):
ADO, MAP7, RPS4Y1, EGR2, RTN2, SELENOP, RNASE1, MBL2, RHOBTB3, SCGB1D2, SEPTIN10, CILP, ACKR3, CPE, PMP22, TENT4A, MB, TMSB15A, SLC38A1, AZGP1, CA2, DNAJA3, GPR37, HNMT, BTBD3,
POSTN, UGT2B17, EPB41L3, REEP1, TFF3, SOWAHC, PRDX2, MAN2A1, CD36, CCL8, COMP, CGA, NEFH, AMIGO2, DUSP2, KDM5D, GAS1, TMED7, PTP4A3, RCAN2, ENPP1, PHACTR2, TOX3, SPRY1, TIMP3,
PLA2G2A, TIMM22, PCSK6, PSMD10, KCNE4, TMEM70, RPA3, COL4A5, IMPA2, TRIM36, CXCL9, GBP1, CPB1, RPS6KA5, ASPH, CHAC1, TENT5A, TTN, TPD52, CYP26B1, PKP2, AGT, HSD17B2, LIMA1, SPINK1,
SLC20A1, EIF1AY, CKM, MRPS30, THBS1, ENPP2, PCDH17, CALCA, KCNJ2, TNNT1, EGLN3, FOXF1, SCGB2A1, CFH, LRRC15, CHP2, DUSP5, CXCR4, LIMCH1, NAV3, MFAP4, ST18, PDGFD, PAX6, SLC26A3,
DDX3Y, NIT1, COL15A1, NPR3, SPARCL1, NR4A2, LGR4, GSTT1, HPGD, PCK1, SSBP2, ADGRG2, PLCXD1, PDLIM3, ATP1A2, MFAP2, CLGN, CPA3, TMEM165, LOX, SCGB2A2, MTRR, GPC3, LGALS3BP, FGL2,
FASTKD3, MIR22HG, WASHC5, PLAGL1, KLHL41, MAPK6, INSM1, TSPAN3, MAP3K8, GCG, WASL, MEP1A, TSPAN13, ASPN, FAM30A, SYNJ2, SERPINF1, TAGLN, S100A4, LAPTM4B, RRAGA, RARRES2, CCDC68, CLCA1, OLFML2A,
CLCN4, ACTA1, MYL2, FST, FBN1, SI, CXCL14, PTPRE, BST2, PAFAH1B1, GLCE, AQP8, NUAK1, CEBPA, OLFM1, RGS13, HERPUD1, EXPH5, PLPP2, SAMSN1, FGFR1, KCTD14, WSB1, SEMA6A, TUBA4A,
FABP4, TGFB3, DKK2, CLEC2B, C4BPB, MYL1, CHN2, DPT, INHBB, MBOAT7, RGL1, ACSL4, TMEM14A, BEX4, LIF, FCER2, SERPINI1, BTNL8, KCNK3, ADIPOQ, GATA6, CDH11, DDX60, ACTN2, SIKE1,
NINJ2, DSC1, TBC1D12, AGR2, PRELID3B, RP2, STAP2, TNNC1, SLIT2, EGR3, RAB28, COX17, ELN, CPVL, ANKRD12, SLC16A6, FTH1, PTGS2, MEIS1, SLCO4A1, ISG15, LPAR1, PTPRC, PAPOLA, SPINK2,
GUCA2A, ACTC1, ETS2, MRPS28, RIN2, MXRA5, CSRP3, CCT5, TNNI1, TSPAN8, COL3A1, DCLK1, IMPA1, TRIO, CXCL11, SSPN, MS4A12, APLP1, APOB, PDCD6, RUFY3, MLPH, NDUFB6, MYBPC2
